Gene set: LJP008 MCF7 24H-vorinostat-10
Species: Homo sapiens
Database: Enrichr library LINCS L1000 Chem Pert
Set type: genes differentially expressed after treatment with a drug or compound
Resource: https://clue.io/

Up-regulated or higher (128):
MMD, QPRT, GULP1, SH3BGRL3, BNIP3L, GRK5, IFI30, ENO2, TRAK2, SQSTM1, CEMIP2, TSPAN3, DEGS1, NME7, GSTM3, EGR1, STX1A, GNAI2, MVP, CYP1B1, EPHX1, EPHA3, GLO1, NEU1, EXOSC4,
WDTC1, CKB, STOM, FTH1, GRN, PCSK1N, RHOBTB3, ABCA7, RHOF, KDM5B, ITM2C, CDKN1C, CAV2, NPC1, CLEC2B, FAM107A, QSOX1, MXI1, GSN, FADS3, NFIL3, GM2A, FUCA1, SLC2A3, PRAF2,
GNB5, STXBP1, MAP1LC3B, LPCAT1, IGF2BP3, RABGAP1L, ADA, GABARAPL1, SIX1, GPR137B, NBPF10, MARCKSL1, POR, TGFB1, MIR22HG, TENT5A, CITED2, CD55, MAN2B1, RRAGD, SLC14A1, TKT, SKAP2, GLRX, GSTA4,
BTG1, AAMDC, IDH1, POLD4, DDIT4, BSG, PLA2G2A, GDE1, CFD, PLIN2, TPP1, TCFL5, FOXO4, TUFT1, STAR, SERPINE2, IFT57, WLS, ME1, CASP7, RAB11FIP1, NPC2, TXNRD1, EZR, HMOX1,
PSAP, FTL, SERPINI1, S100P, LGALS1, S100A4, CDC25B, PFKM, TFPI, FADS1, TAX1BP1, SST, CHST12, SC5D, TM7SF2, DNAJB1, ALDOC, MBNL2, ATP6V1D, LIMCH1, AHCYL1, MT1X, DUSP1, STC1, TNFSF9,
YPEL5, PBXIP1, SNN

Down-regulated or lower (99):
- ADIRF (adipogenesis regulatory factor)
- AKAP1 (A-kinase anchoring protein 1)
- ALDH5A1 (aldehyde dehydrogenase 5 family member A1)
- ANP32B (acidic nuclear phosphoprotein 32 family member B)
- BCLAF1 (BCL2 associated transcription factor 1)
- BDH1 (3-hydroxybutyrate dehydrogenase 1)
- BIRC5 (baculoviral IAP repeat containing 5)
- C1QBP (complement C1q binding protein)
- C2CD5 (C2 calcium dependent domain containing 5)
- CA12 (carbonic anhydrase 12)
- CCL19 (C-C motif chemokine ligand 19)
- CCNA2 (cyclin A2)
- CD58 (CD58 molecule)
- CKS2 (CDC28 protein kinase regulatory subunit 2)
- CPE (carboxypeptidase E)
- CXCL13 (C-X-C motif chemokine ligand 13)
- DCK (deoxycytidine kinase)
- DDX21 (DExD-box helicase 21)
- DKC1 (dyskerin pseudouridine synthase 1)
- DKK1 (dickkopf Wnt signaling pathway inhibitor 1)
- DPH2 (diphthamide biosynthesis 2)
- DUT (deoxyuridine triphosphatase)
- ECPAS (Ecm29 proteasome adaptor and scaffold)
- EIF5 (eukaryotic translation initiation factor 5)
- ENPP2 (ectonucleotide pyrophosphatase/phosphodiesterase 2)
- EPCAM (epithelial cell adhesion molecule)
- ESR1 (estrogen receptor 1)
- FHL2 (four and a half LIM domains 2)
- FIS1 (fission, mitochondrial 1)
- FKBP11 (FKBP prolyl isomerase 11)
- FOXM1 (forkhead box M1)
- FXYD3 (FXYD domain containing ion transport regulator 3)
- GINS1 (GINS complex subunit 1)
- GINS2 (GINS complex subunit 2)
- GPX2 (glutathione peroxidase 2)
- GRWD1 (glutamate rich WD repeat containing 1)
- GTF3A (general transcription factor IIIA)
- GTPBP8 (GTP binding protein 8)
- HERPUD1 (homocysteine inducible ER protein with ubiquitin like domain 1)
- HMGB2 (high mobility group box 2)
- HMGCS2 (3-hydroxy-3-methylglutaryl-CoA synthase 2)
- HOXB2 (homeobox B2)
- HSPA8 (heat shock protein family A (Hsp70) member 8)
- ICAM3 (intercellular adhesion molecule 3)
- IFI44 (interferon induced protein 44)
- IGFBP7 (insulin like growth factor binding protein 7)
- IGL (immunoglobulin lambda locus)
- IGLV3-19 (immunoglobulin lambda variable 3-19)
- IRAK1 (interleukin 1 receptor associated kinase 1)
- ITGB5 (integrin subunit beta 5)
- KRT17 (keratin 17)
- KRT5 (keratin 5)
- MAD2L1 (mitotic arrest deficient 2 like 1)
- MAFF (MAF bZIP transcription factor F)
- MANSC1 (MANSC domain containing 1)
- MCM4 (minichromosome maintenance complex component 4)
- MCM5 (minichromosome maintenance complex component 5)
- MREG (melanoregulin)
- MRPL15 (mitochondrial ribosomal protein L15)
- MRPL19 (mitochondrial ribosomal protein L19)
- MSLN (mesothelin)
- MSMB (microseminoprotein beta)
- MXRA5 (matrix remodeling associated 5)
- NBN (nibrin)
- NME4 (NME/NM23 nucleoside diphosphate kinase 4)
- NNMT (nicotinamide N-methyltransferase)
- NXT1 (nuclear transport factor 2 like export factor 1)
- PBK (PDZ binding kinase)
- PCBD1 (pterin-4 alpha-carbinolamine dehydratase 1)
- PCNA (proliferating cell nuclear antigen)
- PDGFA (platelet derived growth factor subunit A)
- PDLIM1 (PDZ and LIM domain 1)
- PHF11 (PHD finger protein 11)
- POLE2 (DNA polymerase epsilon 2, accessory subunit)
- POLE3 (DNA polymerase epsilon 3, accessory subunit)
- PRC1 (protein regulator of cytokinesis 1)
- PRSS23 (serine protease 23)
- PTX3 (pentraxin 3)
- QDPR (quinoid dihydropteridine reductase)
- RFC3 (replication factor C subunit 3)
- RGS5 (regulator of G protein signaling 5)
- RXYLT1 (ribitol xylosyltransferase 1)
- S100A2 (S100 calcium binding protein A2)
- SERPINA1 (serpin family A member 1)
- SMC2 (structural maintenance of chromosomes 2)
- SPARC (secreted protein acidic and cysteine rich)
- SRSF2 (serine and arginine rich splicing factor 2)
- SRSF7 (serine and arginine rich splicing factor 7)
- SUV39H1 (SUV39H1 histone lysine methyltransferase)
- THBS2 (thrombospondin 2)
- TLCD3A (TLC domain containing 3A)
- TMPO (thymopoietin)
- TP53 (tumor protein p53)
- TRIM22 (tripartite motif containing 22)
- TRIP13 (thyroid hormone receptor interactor 13)
- UBE2C (ubiquitin conjugating enzyme E2 C)
- XBP1 (X-box binding protein 1)
- XIST (X inactive specific transcript)
- ZWINT (ZW10 interacting kinetochore protein)
